# CDKL4 knockdown 96h PC3

Organism: Homo sapiens
Source: Enrichr library L1000 Kinase and GPCR Perturbations
Set type: genes differentially expressed after knockdown, knockout, mutation or overexpression of the named gene
Resource: https://clue.io/

Up-regulated or higher (300):
RAI14, DHX16, ATP6V1E1, GRTP1, BLCAP, CRYBG2, LARP7, GCNT4, KCNH1, IFNAR2, CRYBB2, PGCKA1, MDFI, H6PD, GRIK2, MED25, NDUFS4, H3C3, KRT19P2, ERCC2, LAMA4, NCKIPSD, PLLP, UBXN7, FOS,
COL16A1, MARK1, TUBB4A, PPARD, ABHD6, CLCN5, ZNF280B, EPB41L1, GPR45, GIPR, AIM2, ADAP1, ADAMTS13, DPF1, CCDC81, WBP2, TPPP, TFE3, TMEM186, RAB27A, ZNF674, CPEB3, MPIG6B, HDAC11, P2RX7,
RFX3, HSD17B1, CLTB, PPIEL, BICRA, LINC00260, TIMP2, FETUB, ATN1, GPR173, BCL2L1, GALR2, XRCC6, TTC21B, ACTL6B, DRD2, ETV3, CHEK1, APH1A, APC2, DEDD, SLC5A2, RAP1GAP, CNPPD1, LOC100129648,
LOC100287483, ILKAP, IL2, BRSK2, SSTR3, XCR1, IFNA1, SLC38A10, PADI4, ACYP2, PDE4C, MYCBP2, TOR3A, HOXD12, TNIP2, SCAPER, VPS45, SNAP91, KLHL1, KNL1, KLK12, ETV2, BIRC7, AP2S1, THRA,
VHL, CCDC82, AAMDC, DGCR6L, EML2, PIGB, TRIP11, EBAG9, TNK2, EDA, FAM90A1, EPB41, BTNL3, MIEF1, TP53I11, NCOA3, HAP1, CASZ1, LOC100130741, SHC3, PITX3, LRRC75B, H4C7, DELEC1, ULK1,
NTRK1, GRK1, HES2, KCNG2, LARGE1, MYH14, SYT12, MEAK7, HELLS, MYT1, RABEP1, NOL7, GATB, PRO2964, KRTAP1-3, SLC16A5, KDM5C, FDFT1, CDK5R1, STYK1, SPACA1, KLHDC2, LOC400084, FFAR2, F2RL3,
STXBP2, H4C8, YWHAQ, H2AX, H4C13, RANGAP1, GADD45A, RADX, IL15, GPR143, LOC389906, ALOXE3, AAGAB, ZFP2, SBNO1, H1-5, DUSP7, WNT6, SMAD6, CCL25, TULP1, SLC4A10, SOCS1, SCAND2P, SLAMF7,
MAK, TULP3, RPL9, TIPRL, SPIN2A, HLA-F-AS1, FERMT2, RUFY1, H2BC11, PRKN, MUC5AC, DECR1, ACOT7, NTSR1, ZNF276, UBR2, MMP15, GPR37, RUNX1T1, TEF, STIM1, CDIP1, PTGER3, OR1F2P, LDAH,
TCHH, RAP2A, G0S2, OPRK1, HES1, NECTIN3, CBLB, GP9, CTAGE9, MVP, NOS3, COL19A1, HEBP1, LAMC2, PCDHB17P, SEC22A, DNAJB2, MTMR3, TMEM40, TRAPPC6A, SMYD3, CNOT4, TRIM2, MRPL2, FAM30A,
DLG2, RAB40C, PRKAG2, KCNJ9, PCDHGA10, CFAP45, ETV6, WIZ, CD1D, PHF20L1, TRIM31, APOF, CEP250, OPRD1, CACNA1F, ZNF16, ZMAT5, MGAT5, SEMA7A, OXLD1, GTPBP1, KIFC1, SLC52A1, GPATCH1, RPL3,
ABCC8, PRDM12, SBF1, ITGA2B, GCM2, COQ8B, POLL, PTCRA, GPR85, FER1L4, SNAP23, SLC7A9, SIPA1, SCTR, NFIB, ZC3H7B, CCDC92, WDR25, FAM120C, MAST2, LTB4R, CHN2, ALDOB, OR7C1, LGALS9,
YOD1, CDKN2A-AS1, GEMIN7, IFT27, NOL3, CDKN2D, STK38, PBOV1, LAMB4, ZNF221, XRCC4, ADGRF1, LINC02249, PDPK1, GRIN1, KLHL2, SP100, ZER1, ELP6, PRAMEF12, LOC220077, WDR5B, EPB42, MAPK1IP1L, DHX29

Down-regulated or lower (300):
NPAS3, FAT1, TMEM50A, ETF1, HMMR, SPINK2, PLA2G5, LYPLA2P1, PSEN2, DCTD, MED13, TSC22D2, NKX3-1, PRM1, ZC3H14, PPP2R2D, GTF2A2, DMAC2L, RACK1, ZNF212, SPATA2, CCHCR1, RPN1, TPM1, NACA,
LBR, LOC100131825, ZNF223, PRKRIP1, GABPB1, JPT2, DDB2, OTUD4, DHRS7, PEX13, ABCF2, LINC01711, TPRA1, COQ10B, SCARB2, CHKA, IFT122, EZH1, RRP15, SPRED2, NRF1, CEP135, EFCAB6, RAP2C, HRH1,
SLC36A1, FGF6, UBE3C, NECTIN1, PNP, LLGL2, METTL4, SLC2A8, KCNQ1DN, CNTNAP2, RHBG, ERLIN2, TBPL1, RXYLT1, POT1, TXLNG, CDH18, TMEM127, TPSG1, ASCL3, TIPARP, BRIP1, OR7E47P, PTBP3, WDR6,
FIBP, PCDHB8, CSNK1G3, MST1L, TAF6L, DEGS1, LHX1, SNAPC4, DPF3, TNFAIP2, PITPNM3, ZMPSTE24, GOLGA1, GAPDH, ACSBG1, MPZL1, TAF5, PLOD3, RAB4A, TMEM242, ZSCAN12, UNC50, NUBP2, GOLGA8B, PSMD12,
CENPN, ST3GAL4, INTS14, TRIM38, TCERG1, ATG101, TCF3, MPPED1, GARNL3, KYNU, AUNIP, METAP2, NUP188, CCDC28B, UBE2D3, BLZF1, ERMP1, LBX1, TRIM14, PHTF1, UQCRH, ABCC3, PIK3R5, POLG2, CDCA8,
RFWD3, CYP2W1, ATP6V0A2, HPRT1, FOXC2, SOCS7, SLC29A2, RAB1B, TCEAL2, B3GNT4, QPRT, NCLN, TRAF2, PRPF19, PCDHB1, COPS7B, VIM, PPP1R8, TIMELESS, NUP85, GLRB, SNAP25, CCT2, EXOSC9, SPTLC1,
DNAJC9, KMT5A, BUB1, NUP62CL, MYOG, SMARCA2, PTCD1, TMEM59, ATP7B, MIA3, SHLD2, COLEC10, PLK4, RAB11FIP5, MUC8, GNPDA1, UBE3A, FAM110D, USP19, RPL6, RBM34, PRPH2, PWP1, ELK1, CDH3,
NDUFA5, PNLIPRP1, FCN2, DHFR, FLCN, SEC14L4, LIPC, GID4, SSR2, RNF38, NOSIP, FANCI, TRPM4, KREMEN2, WNT10B, SLC25A32, SKIC3, PUF60, TTLL4, PAN2, DPYS, TOR1AIP1, ATP5ME, CHAC1, RHO,
SECISBP2, TAS2R16, PSMD6, ZNF614, PTCD3, CHRD, ARMC7, SUV39H1, NCOR1, KCNK7, ZBTB39, TCF7, DCXR, SOSTDC1, INPP4A, MLN, ACAT1, TAF1, RTF2, RPA1, DSG2, ALG5, GSTT4, DDX54, REST,
ENOPH1, ZCCHC4, NIPBL, BRCA1, CHD1L, NSMAF, SMARCD2, DNM1, SLC16A10, RAD50, EIF4G2, CACNB4, NUP88, GPLD1, NUP58, KRT37, TNP1, AGMAT, FKTN, CCL7, FAM204A, TMEM121, ADAM20, SIRT6, RAP1A,
PPIL2, SPTAN1, AOC3, RGS13, CNOT1, PDLIM3, THOC7, BLMH, DHX8, SACM1L, IARS1, TM7SF3, ERC1, PIWIL1, SEC14L1, TMEM267, MRPS2, PEX12, SCCPDH, CREG1, RUNX2, NISCH, WDR59, MYCBP, DNAJC7,
SURF2, RIN3, NELFA, ZNF335, INSL4, RPS24, XBP1, KLF6, CLDN9, ENOSF1, GSTM1, APBA1, HAB1, MOCS3, SH3BP1, ULK4, SMPD3, EIF4E, DHX30, SGSM2, FMO4, CHST11, NOL6, UTP14A, GADD45GIP1
